Set: BRD-K90382497_GW-843682X_HS578T_24_h_3.33_um
Species: Homo sapiens
Database: Harmonizome dataset LINCS L1000 CMAP Signatures of Differentially Expressed Genes for Small Molecules
Set type: small molecule perturbation
Association: gene-small molecule associations by differential expression of gene following small molecule perturbation
Measurement: gene expression by L1000 assay

Increased expression (62):
PARP8 PLA2G2A TBL1X KRT14 COL2A1 ITGA6 GABBR2 CENPE FHL1 CCND2 DHRS3 RTCA YKT6 HES1 PCTP TPSAB1 MT1E PAK4 STX1A KRT15 HSPH1 HOPX STK17A THBS4 GALNT3
HTATIP2 DEPDC1 CLEC2B CAB39 ATG12 RGS10 DSP 1060P11.3 LYVE1 EPB41L4B PMM2 GPM6B VAMP8 DHRS2 LEFTY1 GPR171 FNTA PSRC1 C4BPA NELL2 MT1G ISLR AURKA MFAP3L CDC20
UAP1 ATF5 MTF2 MT1X TPSB2 CKS2 VAV3 ARHGEF4 PRKCH GPSM2 NT5E ZNF652

Decreased expression (75):
MTARC2, CDH11, CXCL6, DUSP2, TNFAIP6, KDM5D, SUB1, RNASE4, HOXA5, SULF1, DDX3Y, CD59, CDH6, ADGRG2, LIG1, IFITM1, NETO2, CXCL8, MSMO1, BEX3, SOX4, NNT, ALDH1A1, SEL1L3, FXYD2,
LAPTM4B, FADS1, TUSC3, TOPBP1, HMGCS1, TCIM, MEGF9, PAN2, GSTA1, SPP1, GSTM3, TCTN1, ATP2B1, BBOX1, CDC45, CFB, CYB5A, CHPT1, FBXO11, DHCR7, EIF1AY, WT1, MAP7, GSTM1, LYZ,
PAIP1, FIS1, GSTM2, KLF4, AKR1C3, RHOBTB1, P4HTM, ADAMTS3, NREP, CDH2, RGS5, GSTM4, BST2, CYFIP2, GALNT7, SGCB, SPRY2, HSP90B1, TM4SF1, VCAM1, GATM, LINC00342, IFITM2, BASP1, LGALS3BP
